Organism: Homo sapiens
Source: Enrichr library LINCS L1000 Chem Pert
Set type: genes differentially expressed after treatment with a drug or compound
Resource: https://clue.io/

Up-regulated or higher (38):
- CHD3 (chromodomain helicase DNA binding protein 3)
- BABAM2 (BRISC and BRCA1 A complex member 2)
- ENPP1 (ectonucleotide pyrophosphatase/phosphodiesterase 1)
- KRIT1 (KRIT1 ankyrin repeat containing)
- BAHCC1 (BAH domain and coiled-coil containing 1)
- NPY (neuropeptide Y)
- CSPG5 (chondroitin sulfate proteoglycan 5)
- CAT (catalase)
- AAGAB (alpha and gamma adaptin binding protein)
- TMEM230 (transmembrane protein 230)
- ATP2B1 (ATPase plasma membrane Ca2+ transporting 1)
- REX1BD (required for excision 1-B domain containing)
- HLA-DRA (major histocompatibility complex, class II, DR alpha)
- DAXX (death domain associated protein)
- DUSP4 (dual specificity phosphatase 4)
- CARTPT (CART prepropeptide)
- CHIC2 (cysteine rich hydrophobic domain 2)
- PIN1 (peptidylprolyl cis/trans isomerase, NIMA-interacting 1)
- KIFBP (kinesin family binding protein)
- CYB5B (cytochrome b5 type B)
- NOP14-AS1 (NOP14 antisense RNA 1)
- CCHCR1 (coiled-coil alpha-helical rod protein 1)
- PLS1 (plastin 1)
- EEF1D (eukaryotic translation elongation factor 1 delta)
- OXA1L (OXA1L mitochondrial inner membrane insertase)
- APMAP (adipocyte plasma membrane associated protein)
- LOC100508797
- ELAVL1 (ELAV like RNA binding protein 1)
- PIGB (phosphatidylinositol glycan anchor biosynthesis class B)
- AOAH (acyloxyacyl hydrolase)
- CALM1 (calmodulin 1)
- BCKDK (branched chain keto acid dehydrogenase kinase)
- NTRK2 (neurotrophic receptor tyrosine kinase 2)
- B9D2 (B9 domain containing 2)
- H2BC5 (H2B clustered histone 5)
- APOE (apolipoprotein E)
- DNAJC6 (DnaJ heat shock protein family (Hsp40) member C6)
- FAM114A2 (family with sequence similarity 114 member A2)

Down-regulated or lower (38):
- ACOX1 (acyl-CoA oxidase 1)
- ANXA2P3 (annexin A2 pseudogene 3)
- APOBEC3A (apolipoprotein B mRNA editing enzyme catalytic subunit 3A)
- APOBEC3B (apolipoprotein B mRNA editing enzyme catalytic subunit 3B)
- APOOL (apolipoprotein O like)
- ARHGAP11A (Rho GTPase activating protein 11A)
- ARHGEF3 (Rho guanine nucleotide exchange factor 3)
- ASB6 (ankyrin repeat and SOCS box containing 6)
- AVIL (advillin)
- BBS9 (Bardet-Biedl syndrome 9)
- BET1 (Bet1 golgi vesicular membrane trafficking protein)
- CALM3 (calmodulin 3)
- CAPN2 (calpain 2)
- CD24 (CD24 molecule)
- CES1 (carboxylesterase 1)
- CYP1A2 (cytochrome P450 family 1 subfamily A member 2)
- DPP6 (dipeptidyl peptidase like 6)
- DTNB (dystrobrevin beta)
- EBNA1BP2 (EBNA1 binding protein 2)
- FAM53B (family with sequence similarity 53 member B)
- FGFR2 (fibroblast growth factor receptor 2)
- GABRA4 (gamma-aminobutyric acid type A receptor subunit alpha4)
- GNA11 (G protein subunit alpha 11)
- HMBS (hydroxymethylbilane synthase)
- IFT122 (intraflagellar transport 122)
- IHH (Indian hedgehog signaling molecule)
- IMPG1 (interphotoreceptor matrix proteoglycan 1)
- INTS3 (integrator complex subunit 3)
- NHLRC2 (NHL repeat containing 2)
- NR4A2 (nuclear receptor subfamily 4 group A member 2)
- NRCAM (neuronal cell adhesion molecule)
- PRKACA (protein kinase cAMP-activated catalytic subunit alpha)
- PSMG1 (proteasome assembly chaperone 1)
- PTMA (prothymosin alpha)
- SMNDC1 (survival motor neuron domain containing 1)
- SPTAN1 (spectrin alpha, non-erythrocytic 1)
- TBX10 (T-box transcription factor 10)
- TRIB1 (tribbles pseudokinase 1)

Gene list: CPC008 VCAP 24H-BRD-K77547509-10.0
